CPC016 A375 6H-teniposide-10.0
Homo sapiens, Enrichr library LINCS L1000 Chem Pert

Set type: genes differentially expressed after treatment with a drug or compound
Resource: https://clue.io/

Up-regulated or higher (158):
ABCA5 ABCA6 ABLIM1 ACKR4 ACLY ADAMTS7 AGO2 AKR1B1 AKR1C3 ALDH18A1 ALOX5AP AMDHD2 ANXA11 AP2S1 APOE APOOL AQP1 ARHGAP33 ARHGAP35 ARID5B ARL4A ARL6IP4 ARMC1 ARSD ART1
ATF1 ATP11A ATP1A1 ATP2B3 ATP2C1 ATP5F1D ATP6V1F ATXN10 ATXN2L AVEN B4GALT4 BAMBI BAP1 BCL10 BCLAF1 BCR BNIP3L BRMS1 BRWD1 BTF3P11 BZW1 C11orf71 CALU CAPN10 CARMIL1
CBFA2T2 CBLL1 CCDC177 CCDC40 CCDC59 CCDC91 CCL25 CCR9 CD44 CDC20 CDC40 CDK18 CEP72 CEP83 CERS4 CHD8 CHMP1B CHMP4A CLDN7 CLN8 COPZ2 CORO1A CYP4A11 DBH DCAF11
DDB2 DERA DGCR6L DHRS7 DICER1 DNAJC24 DOCK9 DSG2 DTL EDEM3 EI24 EIF4E ELAVL2 EMC7 EN1 ENC1 ENDOU EPB41L3 FOXC2 FZD3 GDF10 GGCX GNL3L GPR107 GTF2H2B
GYS1 HDGFL3 HGD HNF4G HNRNPAB HNRNPH3 HSP90B1 HUS1 HYMAI IGSF9B IL1R1 INPP5D ITM2B ITPR1 JPT2 KAT8 KAZALD1 KAZN KIF18B LAP3 LHX1 LOXL3 MPC2 MYOZ2 NABP1
NOS3 NOSIP NPM1 NPTN NPTX1 NR0B1 NR0B2 NR1H2 NR3C1 NTHL1 P4HTM PHKB PPFIBP2 PRCP PRDX1 PTPRF RAP1GAP RNGTT SMC1A SMYD3 STXBP1 SYK TAF4 TCERG1 TCP10L3
TMEM97 UBE2C UBQLN2 UGCG UTP14A XBP1 ZNF132 ZNF586

Down-regulated or lower (64):
- NGRN (neugrin, neurite outgrowth associated)
- FAM50A (family with sequence similarity 50 member A)
- CRK (CRK proto-oncogene, adaptor protein)
- CREBBP (CREB binding lysine acetyltransferase)
- LINC01565 (long independently transcribed non-coding RNA 1565)
- ITGA2 (integrin subunit alpha 2)
- ACVRL1 (activin A receptor like type 1)
- CIB2 (calcium and integrin binding family member 2)
- NPHS2 (NPHS2 stomatin family member, podocin)
- CES3 (carboxylesterase 3)
- ATN1 (atrophin 1)
- AP1S1 (adaptor related protein complex 1 subunit sigma 1)
- AKAP13 (A-kinase anchoring protein 13)
- CAT (catalase)
- KAT6A (lysine acetyltransferase 6A)
- NPHS1 (NPHS1 adhesion molecule, nephrin)
- EP300 (EP300 lysine acetyltransferase)
- CAPNS1 (calpain small subunit 1)
- CASKIN2 (CASK interacting protein 2)
- HOOK1 (hook microtubule tethering protein 1)
- ANKRD12 (ankyrin repeat domain 12)
- ACTR5 (actin related protein 5)
- ABCC8 (ATP binding cassette subfamily C member 8)
- ATP5MJ (ATP synthase membrane subunit j)
- CAPRIN1 (cell cycle associated protein 1)
- RFX5 (regulatory factor X5)
- CUL9 (cullin 9)
- ADM (adrenomedullin)
- CD81 (CD81 molecule)
- GAP43 (growth associated protein 43)
- DEGS1 (delta 4-desaturase, sphingolipid 1)
- BBS4 (Bardet-Biedl syndrome 4)
- GJB5 (gap junction protein beta 5)
- BHLHE40 (basic helix-loop-helix family member e40)
- CAMK2B (calcium/calmodulin dependent protein kinase II beta)
- POP4 (POP4 ribonuclease P/MRP subunit)
- CRNN (cornulin)
- ABCC6 (ATP binding cassette subfamily C member 6)
- CALR (calreticulin)
- DAXX (death domain associated protein)
- BABAM2 (BRISC and BRCA1 A complex member 2)
- CLN3 (CLN3 lysosomal/endosomal transmembrane protein, battenin)
- DYNC2LI1 (dynein cytoplasmic 2 light intermediate chain 1)
- ATXN7L1 (ataxin 7 like 1)
- EGFR (epidermal growth factor receptor)
- RPAP1 (RNA polymerase II associated protein 1)
- CNTNAP1 (contactin associated protein 1)
- STAT5B (signal transducer and activator of transcription 5B)
- AP3S2 (adaptor related protein complex 3 subunit sigma 2)
- LSR (lipolysis stimulated lipoprotein receptor)
- RUVBL1 (RuvB like AAA ATPase 1)
- GFI1B (growth factor independent 1B transcriptional repressor)
- MARCKS (myristoylated alanine rich protein kinase C substrate)
- ASF1A (anti-silencing function 1A histone chaperone)
- CREB1 (cAMP responsive element binding protein 1)
- CYP1A1 (cytochrome P450 family 1 subfamily A member 1)
- DNAH3 (dynein axonemal heavy chain 3)
- RPL39L (ribosomal protein L39 like)
- GAS2 (growth arrest specific 2)
- GTF2A1 (general transcription factor IIA subunit 1)
- DUSP3 (dual specificity phosphatase 3)
- LAGE3 (L antigen family member 3)
- CRYBB1 (crystallin beta B1)
- ASPN (asporin)
